# MCF7 RUXOLITINIB 10NM 24H

Organism: Homo sapiens
Source: Enrichr library Sciplex Drug Perturbation Signatures 2025
Set type: genes differentially expressed after treatment with a drug or compound
Resource: https://jaspar.elixir.no/

Up-regulated or higher (498):
YAP1, PTMS, BRWD1, EEF1A2, NELFCD, RPL18A, ATP2A2, URI1, PPP6R3, PEDS1, PTPN12, KPNA4, RAB10, PSMD1, RPL23A, IRS1, RPL39, CCDC12, PLIN4, THADA, LLGL2, HSP90AA1, PARG, CHTF8, LRIF1,
SSR4, DENND4C, SUMF1, RDX, PABPC1, SYT1, DLG5, VPS72, GABPB1, NR2C1, ATG4B, ATP5MC2, ELAPOR1, LARP4B, PLD3, RPS27, NEMF, TRIR, SSH2, ARIH1, DLGAP4, ETF1, CDC73, SRBD1, USP36,
MED14, CALR, SNRNP70, CYB561, RPL11, RBM33, LOC102724023, SSR1, PSMA1, MRPS21, ZNHIT1, FAM133B, ZCCHC8, ARFGEF2, MAP2K5, GNB2, EMC7, XPO6, MSH2, AP3B1, MAP3K2, TPM4, RORA, MGMT, ZNF346,
ALG13, NAV2, TELO2, ARRDC1, EHMT2, ITGB4, SYNGR2, CHEK2, SLC3A2, PLP2, UBE2D2, CST3, NRIP1, PDXK, PSMB6, MLEC, SIK3, EMP2, TMED7, NFE2L1, GNB1, CSNK1D, FGD4, RNASE3, P4HB,
TRIM25, CXXC5, BRIP1, IMMP2L, SPDEF, ATP13A1, SHISA9, RSRC1, MRPL13, CHD8, ZMYM5, RBL1, PEX14, MMS22L, RRAS2, RBMX, RPL37, CCNY, RACK1, EPB41L5, THSD4, MAMLD1, NEDD8, CRACD, THEM6,
TNRC18, SPIDR, RPL30, SPTLC2, USP8, POLR3C, TJP1, SLC38A10, IQANK1, RPL12, UBE2H, TIMP3, APPBP2, PPP1R13B, TENT2, SHANK2, SDHA, GABPB2, MYO1D, RPL10A, SPTAN1, RPL3, RPSA, ELP2, AP1S1,
RTN4, MYO5C, EIF3M, DAD1, ABL2, WDR26, NUP85, ADIPOR2, RPS11, IGFBP4, OXA1L, DLC1, RPS21, APLP2, SNW1, FEZ2, ARSD, CDC25C, ELP4, UEVLD, KHDC4, POM121, SPPL2A, ANKRD27, FBXO21,
RPL29, MYO10, HMG20A, MED6, GDE1, FAM177A1, RHOA, UBL4A, CSNK2A2, FOXK1, CELSR2, CCDC7, NBAS, HNRNPAB, RNFT1, PKM, ERC2, CNBP, HSPB1, NHERF1, ZC3H7A, RTF1, RPL18, CLDN4, COX6C,
GAPDH, RPS28, PTPN2, DOCK7, MYBL2, SELENOI, RERG, IGSF1, ARIH2, SEMA3C, RPS3, ACTG1, ARMH4, PREPL, HM13, TRAPPC9, BTBD1, ATP5F1B, POLR2A, CTNNB1, ELF4, STRBP, PRIM2, PPCDC, RAB7A,
LIN9, DNMBP, RPL8, CSTPP1, GULP1, MREG, UBA52, PCM1, MYO1E, KRT8, FUT8, KHSRP, SFXN1, ILF3, SEC23IP, MAP3K20, DAG1, TCF12, KRIT1, RPS6, NUBPL, RPL7A, PRDX4, MYH9, AAGAB,
AGAP3, CNOT10, YY1, SLC9A7, REEP5, CEP78, ZNF260, ACLY, BTAF1, USP37, FNDC3A, INTS6, FBL, NUP155, BRAF, TIAM1, BRI3BP, ZNF75A, LRRFIP1, TUBB, POGZ, TSC22D2, WDR33, RPL23, TEX14,
EXOC7, POTEF, PRSS23, VCL, BAZ1A, CALM2, FAM13B, RPS2, ERBB3, HNRNPUL1, UGGT2, GIPC1, MAN2C1, RPL15, RPS29, ST8SIA4, DSTN, COX4I1, ARHGAP24, BRCA1, PLEKHB2, SUGP2, STYXL1, SMARCC1, RPLP2,
SLC6A14, SPTBN1, USP46, RFX2, IGBP1, ZNF609, XPO4, ACTN4, CCDC47, PRAG1, RPS5, TRIM33, PLXNA4, PURA, RPS12, RNF168, CHURC1, L2HGDH, CAND1, TLK2, RPL38, COPE, CHD9, RPS8, CCT4,
ERBIN, DTYMK, MBD5, SAFB2, EIF4A3, KARS1, SBF2, HIBCH, SYDE2, U2SURP, TLN1, LOC112694756, SAR1B, RPL32, RPS15, RPL19, USP54, GCN1, SMG6, CUX1, BCAS1, TMSB10, MGAT5, ARFGEF3, ZMIZ1,
DLG1, RNF10, RPS17, SKIL, ITM2B, RABGAP1L, VPS45, TFF1, MAU2, MTHFD1, BRMS1L, PRRC2B, SLC39A9, NAP1L4, PPIB, SEC24C, PTK2, MIDEAS, PDIA3, PPP1CB, PGPEP1, APRT, WDR44, CTNND2, BASP1,
FZR1, MTG2, ISG20L2, SPTBN2, ATXN7, TONSL, CTNND1, RPS20, G3BP1, PSMB5, CHMP1A, RPS10, YWHAZ, INTS2, PSMB1, RNF103-CHMP3, NEBL, ABR, PPA2, TMTC2, GATAD2B, ATP6V0D1, ZNF780B, B4GALT1, NUP160,
SENP5, ABHD12, MICAL3, SSBP2, BSG, DNM1, H3-3B, PROC, DNMT1, CDYL, ERGIC3, METTL16, FAM234A, TTLL10, ARTN, RAP1B, BABAM2, TYW1, TRIO, RPLP1, MYO9A, ABHD17B, HERC4, XPO1, HNRNPC,
ARB2A, RPS23, SUFU, COPB1, TBCE, DCLK1, GSE1, CDK12, RAD23B, ADAM10, EEF2, WIPF1, RNF121, RPL5, CLIC4, SLC25A5, RPL27A, PLEKHA6, COL4A5, ADCY8, SQLE, NCOR2, ARL3, RMND1, RSU1,
TATDN1, TPT1, EEF1D, ADNP, RPL35A, RPS7, RPL7, PNKD, ITFG2, RPL13A, SUPT3H, SCAF8, LGALS12, JUP, NUP107, RPS18, OSBPL10, STRN, PRKAR1A, WDR41, MLLT3, CSDE1, YEATS2, BRK1, ARHGAP12,
EPRS1, DOCK4, WWC1, RERE, PSMA7, SOS1, CLU, CSRP1, BCL2L13, UBE2K, HIF1A, PLK1, STXBP4, RPL37A, CNKSR3, AGAP1, DENND4A, DSCAM, PPM1D, DDB1, SLC35D4, RPLP0, DPP8

Down-regulated or lower (499):
AARS1, ABCA12, ABCA5, ABCC5, ABL1, ACACA, ACSL3, ACTN1, ADAM17, ADAMTS19, ADAR, ADARB1, ADGRG6, ADGRV1, AGO2, AHCYL1, AK1, AKAP8L, ALG3, ANKIB1, ANKLE2, ANKRD17, ANKRD50, ANKS1B, AOPEP,
AP2A1, APBB2, APOLD1, AREG, ARFGEF1, ARHGAP11B, ARHGAP26, ARHGAP35, ARHGEF11, ARHGEF28, ARID4A, ARL15, ARPC2, ASCC3, ASH1L, ASPM, ASXL1, ATAD2, ATF5, ATL3, ATP11B, ATP1A4, ATP1B1, ATP5F1E, ATRAID,
ATRX, BCAR3, BCAS3, BCAS4, BCL2, BMPR2, BOD1L1, BPTF, BRD10, BRD2, BRD4, CACUL1, CADPS2, CALCR, CALM1, CANX, CAPZB, CBFA2T3, CCDC14, CCDC83, CCDC92, CCND1, CCNL1, CDC42SE2, CDK13,
CDK5RAP2, CENPP, CEP128, CEP350, CFLAR, CHD4, CHD6, CHLSN, CKAP5, CLIP1, CLSPN, CNOT4, COA1, COG5, COL12A1, COL5A1, COMMD1, CREB1, CREB3L2, CREBBP, CTBP2, CTSD, CTSH, CTTNBP2NL, CYP20A1,
CYRIB, DAAM1, DBF4, DCAF7, DDX56, DENR, DRAM1, DRC8, DTNA, DTNB, ECPAS, EDEM3, EHMT1, EIF2AK2, EIF3B, EIF4G1, ELOF1, EMC3, EPC2, EPHA7, ERBB4, ERCC6L2, ESR1, EVL, EXOC2,
EXOC4, FAM241A, FBXO11, FBXO42, FBXW4, FHIP1A, FKBP3, FNDC10, FOXP1, FREM2, FRS2, FRYL, GALNT3, GATA3, GATAD2A, GFRA1, GIT1, GNAS, GOLGA8B, GOLGB1, GON4L, GPATCH2, GPATCH8, GPC6, GPHN,
GPR137, GTF3C1, GTF3C4, HADHA, HEATR1, HEATR6, HECTD1, HECTD4, HERC1, HERC6, HIPK2, HIVEP3, HMCES, HMGCR, HOMER2, HP1BP3, HSP90AB1, HSPA9, ICE1, IFI27, IFI6, IFITM3, IGF1R, IGFBP5, ILKAP,
INPP4B, INVS, IP6K2, IPO11, ISG15, ITGB1, ITPRID2, JAK2, KAT6A, KAZN, KCNK1, KCNK6, KDELR2, KDM2A, KDM4C, KDM7A, KIAA1671, KIF14, KIF1B, KIF4A, KLHL28, KMT2C, KNOP1, KRT18, KTN1,
KYNU, LARGE1, LDLRAD3, LEO1, LEPROT, LGALS3BP, LIN54, LMNA, LMTK2, LONRF2, LRBA, LRMDA, LRP1B, LRP8, LRRC58, MACROD2, MAF1, MALRD1, MAN1A1, MAN1A2, MAP4K3, MARK4, MAVS, MCCC1, MCCC2,
MCU, MDM2, MECOM, MED13, MEF2A, MICU1, MKLN1, MMAB, MMP16, MON2, MORF4L2, MPP2, MRPL41, MRTFA, MYCBP2, MYO1B, MYO6, MZT2B, NAALADL2, NALF1, NAV1, NBPF1, NCAM2, NCKAP5, NCOA2,
NCOA3, NCS1, NEK1, NFAT5, NFIB, NHP2, NHSL1, NKTR, NPAS3, NPDC1, NPEPPS, NR2F2, NR6A1, NRCAM, NRG3, NSD1, NUP210L, OAS3, OGFR, OGT, OTUD7B, PAFAH1B1, PAN3, PAPSS2, PARD3,
PARP14, PATJ, PAWR, PBRM1, PCBP2, PCBP3, PCDH7, PDS5A, PDS5B, PDZRN3, PGCKA1, PHF14, PIAS1, PIAS2, PIP4K2A, PITPNB, PKN2, PKP4, PLCB1, PLXDC2, PMEPA1, PPFIA1, PPL, PPM1G, PPM1H,
PPP1R12B, PPP2R5E, PPP4R2, PPP6R2, PRKD2, PRKDC, PRP4K, PRPSAP2, PRR11, PRRC2A, PSMD12, PSMD5, PSME1, PTBP2, PTP4A2, PTPN3, QKI, R3HDM1, R3HDM2, RAB30, RAB31, RAB8A, RABGAP1, RABL6, RAP1A,
RAPGEF2, RBL2, RBM15, RBPMS, RC3H2, RCOR3, RFWD3, RFX7, RGS3, RGS6, RIC1, RIGI, RNASE1, RNF115, RNF216, RNF38, RNGTT, ROCK2, RPL35, RPRD1A, RPS19, RPS25, RPUSD1, RSF1, RSL1D1,
RTN4RL1, RUNX1, RYBP, RYK, S100A11, SACK1B, SAPCD2, SCAF11, SCARB2, SCD, SEC16A, SEMA3E, SENP6, SEPTIN6, SF3B3, SFXN5, SGPP1, SH3GL1, SIDT1, SIPA1L1, SIPA1L3, SLC12A9, SLC24A3, SLC25A2, SLC25A29,
SLC26A11, SLC27A4, SLC38A2, SLC39A6, SLC7A2, SLC9A2, SLMAP, SMAD2, SMAD3, SMARCC2, SMC1A, SNX14, SNX6, SOCS4, SOD2, SON, SPG21, SPPL3, SQSTM1, SRGAP2B, SRPK2, SRRM2, SRSF10, SRSF4, STARD13,
STAT1, STK24, SULF2, SVIL, SYAP1, SYNE2, SYTL2, TAC4, TAF3, TANC1, TAOK3, TBC1D5, TBC1D9, TBCA, TBK1, TBL1X, TBL1XR1, TCF7L2, TCOF1, TDRD3, TET3, TEX264, TFDP2, TGFB2, TGOLN2,
TLE1, TMCC1, TMED10, TMEM150C, TMEM164, TMEM178B, TMEM64, TOB2, TOM1L2, TOP2B, TPI1, TPM3, TPR, TRERF1, TRIM44, TRIQK, TRMT112, TRPS1, TSPAN13, TTF2, TUBD1, UBA6, UBAP2, UBC, UBE2E1,
UBE2E3, UBE2G1, UBN2, UBQLN1, UBR2, UBTD2, UBTF, UGDH, UPF2, USP15, USP25, USP32, UVRAG, VAV3, VDAC1, VHL, VMP1, VPS13A, VPS35, VTI1A, VTI1B, WAC, WAPL, WASF2, WDPCP,
WDR73, WRN, WWOX, XPO5, XRN1, XXYLT1, XYLT1, YES1, YLPM1, YTHDC1, ZC3H14, ZC3H8, ZDHHC20, ZFHX3, ZFR, ZMYM4, ZMYND11, ZNF217, ZNF611, ZNF652, ZNF791, ZNFX1, ZNRF1, ZNRF3
